Organism: Homo sapiens
Source: Enrichr library RNAseq Automatic GEO Signatures Human
Set type: genes differentially expressed between conditions of a GEO RNA-seq study

Up-regulated or higher (250):
A2M, ACLY, ACSL4, ACTN1, ACTN4, ADGRL2, AKAP12, ALCAM, ANXA1, ANXA5, AP2B1, APP, ARCN1, ARHGAP21, ARHGAP5, ARL6IP1, ARMCX2, ARPC2, ARPC3, ARPP19, ATP1A1, ATP5PB, ATP6V1A, ATXN10, B2M,
B4GALT1, BASP1, BCLAF1, BTF3, CALD1, CALM1, CANX, CAP1, CAPN2, CAST, CAV1, CCPG1, CCT5, CD44, CD59, CDC42, CDH2, CDKN2A, CDKN2B, CENPF, CFL1, CHCHD3, CHD3, CLIC4, CLTA,
CNBP, CNOT6L, COL3A1, COL4A1, COL4A2, COL5A1, COPB2, COTL1, CSDE1, CTNNA1, CUL4B, CYCS, CYP51A1, DAP, DDX21, DNAJA1, DSG2, DST, DSTN, EDIL3, EEF1A1, EEF1G, EID1, EIF1AX, EIF4H,
EIF5A, EMB, ENAH, EPRS1, ERBIN, ETF1, EZR, FAT1, FBLN1, FBN1, FGF2, FKBP4, FLNA, FLNC, FN1, FSTL1, FTH1, GALNT1, GDI2, GJA1, GNG12, GOLGA4, GOLPH3, GSTP1, H1-5,
H3-3A, HDLBP, HIF1A, HMGB1, HNRNPA1P54, HSP90AA1, HSP90AB1, HSP90B1, HSPD1, IGFBP7, IL6ST, IQGAP1, ITGA6, ITGAV, ITGB1, KCTD12, KDELR2, KIF5B, KRT17, LAMB1, LDHA, LDHB, LIMCH1, LITAF, LMAN1,
LOX, LPL, LRRC59, LRRFIP1, MAP1B, MAPRE1, MCAM, ME1, MORF4L2, MSN, MTDH, MTPN, MTRNR2L12, MYH9, MYL12A, MYL6, MYO10, MYOCD, NACA, NARS1, NDUFS5, NOLC1, NPM1, NPR3, NQO1,
NUCKS1, NUCLEOLIN, OSMR, OTULIN, PALLD, PALM2AKAP2, PDIA3, PDLIM5, PEG10, PLOD2, PLS3, PPIA, PPP2CA, PRDX1, PRKAR1A, PRUNE2, PSAT1, PTEN, PTMA, PTP4A2, PXDN, RAB31, RAI14, RARS1, RDX,
RHOA, RNF145, ROBO1, RP11-641D5.1, RPL11, RPL19, RPL24, RPL26, RPL6, RPL7, RPS27A, RPS6, SDC2, SEMA3C, SEPTIN11, SERBP1, SERINC1, SF3B1, SLC38A1, SLC39A6, SLC6A6, SMARCA5, SMC2, SPCS3, SPINK6,
SRP14, ST13, STAG2, STOM, STRAP, STT3B, SURF4, TAGLN, TAGLN2, TARS1, TAX1BP1, TCP1, TGFBI, THBS1, THRAP3, TIMP2, TKT, TLN1, TMOD3, TMSB4X, TPI1, TPM1, TPM2, TPM3, TPM4,
TUB, TUBA1B, TUBA4A, TUBB, TWF1, TXN, UBB, UQCRH, VCP, VDAC1, VIM, WNT5A, XRCC5, XRCC6, YBX1, YME1L1, YWHAE, YWHAG, YWHAQ, YWHAZ, ZBTB38, ZC3H15, ZFHX3, ZFP91, ZNF664

Down-regulated or lower (250):
ABCC2, AC010970.2, ADAM8, ADAMTS1, ADCY9, AFG3L1P, ANGEL1, ARID3A, ARRDC1, ASPSCR1, ATP13A1, ATXN3, AUP1, B3GALT4, BEST1, BMP5, BNIP3P25, BRF1, BSN, C15orf40, C19orf48P, C2CD3, CACNA1D, CCNL1, CDC5L,
CDH10, CDT1, CFAP54, CH17-270A2.2, CLK3, COX7C, CPA4, CPNE7, CSKMT, CTC1, CUL9, DAG1, DBP, DDX39B, DGCR8, DKC1, DNAI7, DNAJB12, DYNC2I2, EIF4A1, EIF4A2, ELF3, EML2, ENKD1, EP400,
EZH2, FANCA, FASTKD4, FGF23, FSD2, GABRE, GAREM2, GLRX5, GNL3, GPRC5A, GRAMD4P3, H2AC11, H2AC13, H2AC18, H2AC6, H2AC8, H2BC15, H2BC4, H2BC8, H2BC9, H3C10, H3C14, H3C15, H3C8, H4C14,
H4C16, H4C5, H4C8, H4C9, HERC2P3, HIF3A, HINT3, HLA-DQA1, HSPA8, ID3, KAT7, KDM2B, KDM6A, KLF15, KLHL21, KLRC4-KLRK1, LAMA1, LCMT2, LMTK1, LOC102724594, LRRC37A, LRRC37A4P, LRRK1, LTO1, MAN2C1,
MAP1LC3B, MFSD12, MICA, MOV10, MRPS25, MST1R, MT-ND3, MT-ND5, MT-ND6, MTND1P23, MYBBP1A, NADSYN1, NAV3, NCALD, NDRG1, NEUROD2, NLE1, NOP53, NOP56, NPHP3-ACAD11, NPIPA8, NPM1P14, NPRL2, NSMF, NUTM2HP,
ODF2L, PCNX3, PDCD11, PFAS, PHB2, PLCB2, PLEKHJ1, PMS2P10, PMS2P2, POLH, POLR2J3, POM121C, PPRC1, PRCP, PRDM15, PRMT7, PRRG3, PRRT1, PTCH2, RABGGTB, RACK1, RAD51D, RANBP1, RASEF, RBM22P2,
RBMX, RGS16, RHOF, RMND5B, RP1-34B20.21, RP1-76C18.1, RP11-101O6.2, RP11-423H2.1, RP11-488L18.4, RP11-677M14.6, RPL10, RPL12P16, RPL13, RPL13A, RPL17, RPL18A, RPL21, RPL23, RPL23A, RPL27A, RPL3, RPL32, RPL4, RPL5, RPL7A,
RPLP2, RPS11, RPS13, RPS18, RPS2, RPS20, RPS3A, RPS8, RPSA, RTN4RL2, RUSC1, SBK1, SCAMP4, SCYL3, SEMA4A, SFT2D3, SGK1, SH3GLB2, SHF, SIAE, SLC12A3, SLC35G6, SMG1P1, SNHG32, SNHG33,
SNX31, SNX5, SPMIP8, SPPL2B, SSBP2, SULT1A1, SULT1B1, SUPT7L, SUZ12P1, TAF1D, TBX3, TFAP2A, TGFBR3L, TGIF1, TICRR, TM4SF1, TMC5, TMEM107, TMEM214, TMEM238, TNPO2, TPT1, TRAF4, TRMT5, TSPAN14,
TSPAN8, TTC19, TTI2, TYSND1, USP4, USP8, VMP1, VRK3, WASH5P, WDPCP, WDR6, WDR73, ZBTB25, ZBTB45P2, ZCWPW1, ZDHHC23, ZNF302, ZNF333, ZNF347, ZNF397, ZNF432, ZNF638, ZNF740, ZNG1C, ZNG1E

Gene set: Screen Isoginkgetin Blocks Elongation GSE86857 21
Study: GSE86857
